Organism: Homo sapiens
Source: Harmonizome dataset LINCS L1000 CMAP Chemical Perturbation Consensus Signatures
Set type: small molecule perturbation
Association: gene-small molecule associations by differential expression of gene following small molecule perturbation
Measurement: gene expression by L1000 assay

Increased expression (88):
- DESI1 (desumoylating isopeptidase 1)
- CNGB1 (cyclic nucleotide gated channel subunit beta 1)
- SNHG3 (small nucleolar RNA host gene 3)
- PREX2 (phosphatidylinositol-3,4,5-trisphosphate dependent Rac exchange factor 2)
- MAT2A (methionine adenosyltransferase 2A)
- NFE2 (nuclear factor, erythroid 2)
- ZNF334 (zinc finger protein 334)
- VPS45 (vacuolar protein sorting 45 homolog)
- GLB1L2 (galactosidase beta 1 like 2)
- TARBP1 (tRNA guanosine 2 -O-methyltransferase TARBP1)
- DCUN1D4 (defective in cullin neddylation 1 domain containing 4)
- NVL (nuclear VCP like)
- MAP9 (microtubule associated protein 9)
- BAHCC1 (BAH domain and coiled-coil containing 1)
- COL4A5 (collagen type IV alpha 5 chain)
- NPHP1 (nephrocystin 1)
- SPATA6L (spermatogenesis associated 6 like)
- CCR4 (C-C motif chemokine receptor 4)
- TAS2R7 (taste 2 receptor member 7)
- CSH1 (chorionic somatomammotropin hormone 1)
- GAL (galanin and GMAP prepropeptide)
- HOXB5 (homeobox B5)
- DNAJC2 (DnaJ heat shock protein family (Hsp40) member C2)
- ACAP1 (ArfGAP with coiled-coil, ankyrin repeat and PH domains 1)
- CLCA2 (chloride channel accessory 2)
- RINT1 (RAD50 interactor 1)
- HTN1 (histatin 1)
- ZBBX (zinc finger B-box domain containing)
- LGALS3BP (galectin 3 binding protein)
- MAP3K7CL (MAP3K7 C-terminal like)
- KATNIP (katanin interacting protein)
- AMBN (ameloblastin)
- DENND1C (DENN domain containing 1C)
- TLR4 (toll like receptor 4)
- USP4 (ubiquitin specific peptidase 4)
- PTGS1 (prostaglandin-endoperoxide synthase 1)
- EFHC1 (EF-hand domain containing 1)
- FBXO22 (F-box protein 22)
- VGF (VGF nerve growth factor inducible)
- SCAF4 (SR-related CTD associated factor 4)
- RPGRIP1L (RPGRIP1 like)
- KRT35 (keratin 35)
- SPG7 (SPG7 matrix AAA peptidase subunit, paraplegin)
- EPS8L1 (EPS8 signaling adaptor L1)
- SCIN (scinderin)
- AHCTF1 (AT-hook containing transcription factor 1)
- SIRPB1 (signal regulatory protein beta 1)
- GNRHR (gonadotropin releasing hormone receptor)
- GRM6 (glutamate metabotropic receptor 6)
- KLC1 (kinesin light chain 1)
- ADGB (androglobin)
- CARD9 (caspase recruitment domain family member 9)
- EXPH5 (exophilin 5)
- PRKG1 (protein kinase cGMP-dependent 1)
- GPR52 (G protein-coupled receptor 52)
- SPAG1 (sperm associated antigen 1)
- TSPAN32 (tetraspanin 32)
- SLAMF1 (signaling lymphocytic activation molecule family member 1)
- ZNF574 (zinc finger protein 574)
- BTG4 (BTG anti-proliferation factor 4)
- RAPSN (receptor associated protein of the synapse)
- APBA1 (amyloid beta precursor protein binding family A member 1)
- CLIP2 (CAP-Gly domain containing linker protein 2)
- COQ8B (coenzyme Q8B)
- HYAL4 (hyaluronidase 4)
- GH1 (growth hormone 1)
- RPGR (retinitis pigmentosa GTPase regulator)
- GDF5 (growth differentiation factor 5)
- IFT74 (intraflagellar transport 74)
- PLA2G12A (phospholipase A2 group XIIA)
- LTBP1 (latent transforming growth factor beta binding protein 1)
- DNAI4 (dynein axonemal intermediate chain 4)
- C11orf21 (chromosome 11 open reading frame 21)
- IMPG1 (interphotoreceptor matrix proteoglycan 1)
- ATXN2L (ataxin 2 like)
- PTK2 (protein tyrosine kinase 2)
- LRRC8E (leucine rich repeat containing 8 VRAC subunit E)
- TOMM70 (translocase of outer mitochondrial membrane 70)
- PCDHB1 (protocadherin beta 1)
- RNF185 (ring finger protein 185)
- PPP1R12B (protein phosphatase 1 regulatory subunit 12B)
- SLC12A7 (solute carrier family 12 member 7)
- HMGCS1 (3-hydroxy-3-methylglutaryl-CoA synthase 1)
- TBX5 (T-box transcription factor 5)
- GALNT14 (polypeptide N-acetylgalactosaminyltransferase 14)
- MICALL2 (MICAL like 2)
- FBXO11 (F-box protein 11)
- MTR (5-methyltetrahydrofolate-homocysteine methyltransferase)

Decreased expression (65):
VPS28, TOPBP1, PREB, CDC42, BST2, NR2F6, REEP5, CRK, PMP22, MKNK1, RPRM, FRMD1, NRIP1, FXR1, OCEL1, PSMB7, NPTXR, METRN, NRCAM, PPP3R1, TSPAN14, ALPG, RMND1, CHPT1, S100A5,
PLCB3, CHN2, DNASE1, PSMB4, TFAP2C, TPD52, KIAA1614, ACP1, RPS14, MGP, SOX13, TERF1, GFER, AGGF1, S100A10, CCNJL, RAD51D, RAB29, CCT8L2, CLEC10A, TNKS2, PARD6A, POU3F4, PLSCR1, DCPH1,
CIAO3, ENPP1, UBE2I, SLC27A2, DNAJC1, RAB11FIP3, KRT19, PAQR4, PACSIN3, PPID, TMEM184B, POU6F1, VAX2, PRAMEF12, ENOX1

Gene list: BRD-K69100231
